Organism: Homo sapiens
Source: Enrichr library Sciplex Drug Perturbation Signatures 2025
Set type: genes differentially expressed after treatment with a drug or compound
Resource: https://jaspar.elixir.no/

Up-regulated or higher (500):
AAAS, AATF, ABI2, ABLIM1, ABTB2, ABTB3, ACACA, ACOT9, ACTN1, ADCY9, AFF1, AFG2A, AFTPH, AGO2, AHNAK, AHSA1, AIFM1, AK1, AKAP1, AKR1B10, AKR1C2, AKR1C3, ALCAM, ALDH1A1, ALDH3A2,
ALDH3B1, ALG8, AMIGO2, ANLN, ANP32A, ANXA1, ANXA2, AOPEP, AP2A1, APPL1, AQR, AREG, ARHGAP18, ARL6IP5, ARPC2, ARRB2, ARTN, ASAP1, ASPH, ASPM, ASXL1, ATG7, ATP1B3, ATP5F1B, ATP6V1D,
AURKA, AZIN1, B3GALNT2, B4GALT5, BAG3, BAIAP2L1, BCAP29, BCL9L, BCLAF1, BLM, BORCS5, BRIP1, BUB1, CA12, CALM2, CAMK2G, CAMKMT, CAND1, CAPN2, CAPZA1, CARMIL1, CASD1, CASP8AP2, CAVIN1, CBX5,
CCAR1, CCDC138, CCDC14, CCND1, CCND3, CCT2, CCT3, CCT4, CDC37, CDK6, CDK8, CEMIP2, CENPE, CENPF, CEP290, CHD1, CHD4, CHD6, CHD8, CKAP4, CLASP1, CLASP2, CLN6, CLNS1A, CLPTM1,
CLU, CLYBL, CMC1, CMIP, CNNM1, CNTRL, COG8, COL5A2, CPLX2, CSDE1, CSNK1A1, CTSB, CUEDC1, CYB5B, DAGLB, DBF4B, DCLK2, DCTN1, DCTN2, DDI2, DDX46, DEGS1, DEK, DENND1B, DENND4A,
DGKG, DHCR24, DHFR, DHX36, DHX57, DHX8, DIAPH1, DICER1, DIDO1, DIS3L, DLG1, DNM1, DSCAM, DSPP, DST, DYNC1H1, DYNC2H1, ECD, EEF2, EFTUD2, EIF3H, EIF5B, ELP4, ENO1, ENOX2,
ENTPD5, EP400, EREG, ERGIC2, EXOC6B, EXT1, EZH1, EZH2, FADS2, FARSB, FAT1, FBH1, FBXO17, FBXW7, FGFR4, FIGN, FLNA, FLNB, FTH1, FTL, FUBP1, GABPB1, GABRB3, GALNT10, GAPDH,
GAPVD1, GATD1, GIPC1, GJD3, GLCE, GLE1, GLI2, GNA11, GOLGA3, GOLGA4, GOLIM4, GPC1, GPHN, GPR39, GSK3B, HADHA, HDAC6, HDLBP, HIVEP1, HMGCS1, HNRNPA2B1, HNRNPA3, HNRNPH1, HNRNPU, HNRNPUL1,
HOMER2, HPCAL1, HS2ST1, HSP90AA1, HSP90AB1, HSP90B1, IBTK, ICMT, IER5L, IFT25, IFT54, IGF2BP1, IKBIP, INTS1, INVS, JMJD1C, JMJD6, KCTD1, KDELR1, KIF13B, KIF21A, KIF4A, KLF16, KLHDC10, KMT2A,
KMT2C, KPNA2, KPNA3, KPNB1, KRT18, KRT81, KTN1, KYNU, LBR, LGR4, LMNB1, LOC112694756, LONP2, LRIF1, LRIG1, LRP5, LRPPRC, LTN1, LYN, MACF1, MACROD1, MAD1L1, MAML3, MAP1B, MAP3K20,
MAP3K4, MAP4, MAPKAP1, MAPRE2, MARCHF6, MARK3, MCM4, MDN1, MEGF9, METTL6, MGST1, MIS18BP1, MKI67, MKRN1, MMS22L, MPG, MRPS16, MRPS18B, MRTFA, MRTFB, MSH3, MTA3, MTHFD1, MUSK, MYADM,
MYO19, MYO1B, MYOF, MZT2A, NAA25, NCAPH, NCOR1, NCOR2, NDUFB2, NDUFS6, NFE2L1, NFE2L2, NFIX, NPLOC4, NR2F2, NRCAM, NSRP1, NT5C3A, NUBPL, NUDT5, NXN, OAZ1, ODF2, OSMR, PA2G4,
PABPC1, PAICS, PALB2, PALLD, PARD3, PBRM1, PBX1, PBX3, PCBP2, PCLAF, PDCD5, PDE4B, PDE7B, PDE8A, PDIA6, PDK3, PEX26, PEX6, PFN1, PGRMC1, PHACTR2, PHF20, PHGDH, PIK3C2A, PKM,
PLEC, PLEKHB2, PNPT1, POFUT3, POLDIP3, POM121C, POTEF, PPFIBP1, PPP2R5E, PRAG1, PRKDC, PRMT1, PROCR, PRPF40A, PRPS1L1, PRRC2C, PRTG, PSD3, PSMA7, PTMA, PTMS, PTPN11, PTPRM, PUS7, RAB10,
RAB2A, RAB33B, RAD21, RALA, RALGAPA1, RBL1, RBM28, RBM5, RBMS1, RBMX, RCC1, RECQL, REEP5, RFX7, RNF38, RNF43, RNFT2, ROCK2, RORA, RPL19, RPL23A, RPL27A, RPL37A, RPL5, RPL6,
RPL7, RPLP0, RPLP1, RPS2, RPS23, RPS29, RPS5, RPS6KA3, RPS8, RSF1, RSL24D1, RTN4, RUVBL1, S100A10, S100A11, SCD, SDC1, SEC23A, SEC61A1, SEC62, SEPTIN10, SERBP1, SERINC1, SET, SETD2,
SETD5, SFT2D2, SIN3A, SKI, SLC1A5, SLC25A36, SLC25A5, SLC39A11, SLC3A2, SLC47A1, SLC4A7, SLC7A11, SMAD3, SMARCC1, SMC4, SMC5, SMURF1, SNRPB, SOD1, SORT1, SP3, SPIDR, SPSB1, SPTBN1, SPTLC2,
SRC, SRFBP1, SRRM2, SSR2, STAT1, STAT3, STRN, STT3B, SUGP2, SUZ12, SZRD1, TANC1, TASP1, TBC1D5, TCERG1, TCF7L2, TENM3, TFDP2, TIAL1, TICRR, TIMELESS, TIMM50, TLN1, TM7SF3, TMCC1,
TMEM120B, TMEM33, TMPO, TMPRSS4, TMSB10, TOP2A, TPI1, TPST1, TPX2, TRAPPC12, TRIP12, TRMT2B, TRPC4AP, TSC22D1, TTC1, TUBA1B, TUBB4B, TUBB6, UBE2E2, UBE2G1, UBE2Q2, UBE2R2, UBL4A, UGDH, UHRF2,
ULK4, UPF2, UQCRQ, UXS1, VARS1, VAV2, VIM, VPS72, WDR33, WWC1, XRCC2, XRN2, YWHAB, ZBED4, ZBTB43, ZBTB7A, ZC3H3, ZC3HAV1, ZC3HC1, ZFP36L1, ZFR, ZMYND8, ZNF827, ZNFX1, ZSWIM7

Down-regulated or lower (500):
FER, TRERF1, HIF1A, TP63, COA1, MPZL1, GPATCH8, MSI2, DENND5B, SEC31A, ABCC1, AGPAT5, FOCAD, PPP2R3C, TFPI, PGRMC2, SQLE, RPS16, IARS1, GPCPD1, SLC7A5, ARHGEF3, TMED3, MAPK8IP3, SLC38A2,
PSMD5, SCARA5, CARS1, GMPS, ZSWIM5, TMOD3, METAP2, SOCS4, AVL9, PCDH9, PCNX4, POLA1, RNF216, ATRX, MPRIP, PMEPA1, PACS1, MDM2, NR3C1, SNRNP70, TTC19, SFMBT2, CFH, PTPRA, CLINT1,
ESYT2, MUC5AC, RBMS2, PICALM, PDE4D, THSD7A, AKAP12, CRIM1, RIN2, ITGB5, PAFAH1B2, HECW1, CTNNA1, TM4SF4, RFX3, SLC38A10, SINHCAF, NUP62, NCOA3, CDC42BPB, TXNRD1, PPP1R13B, ANKRD44, AKR1B1, PSEN1,
VASP, ATP6V0A1, ILRUN, DAPK1, PRKCE, RHOT1, RBM26, PPM1B, DNMT3A, PKD1, HELLS, SUMO2, SPAST, PHLPP1, TPR, FOSL1, SEZ6L2, PITPNA, VPS13C, SERINC5, PRR11, GPRC5A, BRWD3, HM13, SRP54,
RPS19, DEAF1, TPD52L1, DIAPH2, GMDS, PIP4K2A, LHFPL2, NINL, TAB2, STYXL1, SLC35F3, FN1, SEC24D, PLEKHH2, LRMDA, TSLIG1, PSMC2, ZNF281, FILIP1, ABCC4, AHI1, ANKRD17, ASAP2, ANO10, VMP1,
C5, CADPS2, APLP2, ARL15, JPT1, ZCCHC7, ZSCAN5A, TMEM245, NFATC3, MLLT3, UBE2H, RPS11, AP2B1, MYO1E, SYNGAP1, LPGAT1, CACNA1D, TRIO, WWOX, KLF5, PDE7A, MYO1D, RRBP1, SPECC1, ADAM17,
RAB1A, PTEN, EXOC6, SYT1, PAWR, ZNF644, PPCDC, WDR35, CCDC57, NOVA1, SNAP25, NIPSNAP2, N4BP2L2, RERE, TBC1D8, SDCCAG8, NCOA1, RPL35A, RBM20, XIAP, RILPL1, CYSTM1, GFPT1, NRF1, RPS24,
CTCF, COMMD1, BDP1, IGSF11, TMEM41B, GNE, SHLD1, TSPAN15, CD58, RHOF, SPATS2, AP2S1, FAM193A, YWHAE, CASK, PRPF8, PHF14, CDC42BPA, TPT1, TMEM164, NUP98, QTMAN, NFAT5, ACBD6, ITCH,
YWHAQ, EML2, P4HB, SUCLG1, FRMD3, CLTC, RAI14, DAG1, COG5, TACC2, PATJ, NTN4, IMMP2L, NQO1, CUX1, HDGF, GNAI1, EIF2S3, USP22, DENND5A, SIPA1L3, RPL28, CTBP2, ABHD2, FGD4,
FBL, HIP1, ST6GAL2, LOC102724023, PLCB1, ITGB1, ZNF766, CAPZA2, SMARCA1, GATAD2B, ZSWIM6, SAMD4A, FOXP1, PPP3CA, NPAS2, PLD3, SH3D19, TOP3A, YME1L1, S100A4, POLR2L, PLEKHA6, GGNBP2, VHL, FMNL2,
KDM5B, TTC28, AFF4, UNC13B, ALPK2, MRPL52, ADPGK, NRIP1, AKAP9, OSGIN2, CD46, SPRED1, DNMBP, RPRD2, RAB35, KLHL20, SHANK2, EML4, CNOT2, DYNC2I1, CSTPP1, RPL35, SNX29, BCAS3, FA2H,
ARHGAP5, GSPT1, UBE3C, ERBIN, RABEP1, IGF2BP3, NOSTRIN, GOLM2, NFX1, GCNT3, BCAT2, TNFSF15, MUC5B, CD2AP, CYFIP1, LRP6, CMTM4, UBN1, SLA2, PTGES2, SUPT6H, CDC42SE2, FHIT, TMEM87B, GRAMD1A,
ANK3, TNRC6B, FSTL4, NRG1, CADM2, EFNA5, ATE1, MYO10, PCED1B, APP, GRAMD1B, PRPSAP2, ABCC3, ARHGAP42, WWP2, FBXO28, EGFR, LLGL2, SEPTIN6, SMG6, SOS1, ARIH1, HECTD1, DNAAF9, LMNA,
GPC6, PIK3CB, MTCL1, RPS17, SLC2A13, RHPN2, MTUS1, TBL1XR1, ATG13, ARHGEF28, CSNK2A2, PARD3B, CSGALNACT1, PLIN3, LAMB1, CDK12, OGA, DLGAP4, PRPF38B, IP6K2, ZNF518A, PDE10A, RAP1B, EGLN1, VPS45,
BTAF1, MORF4L1, SEMA3C, USP53, LYRM4, DCBLD2, KRT8, PDE8B, CD55, NDUFAF2, RAPH1, MKLN1, UBC, INPP4B, CCDC47, COL4A4, CMTM8, TSG101, ANAPC5, CLIP2, ZNF331, RPL30, TMEM87A, PCSK5, KRIT1,
CNTNAP3B, CNTN1, SRGAP1, TANC2, SMOC1, ZZZ3, CD63, PLCXD3, ERC2, DTNB, RABGAP1L, RPL29, RAB27B, USP8, ZFAND6, FARP2, FCHSD2, SSR1, CD151, PAPSS2, CEP112, PHF21A, GCLC, EHMT1, ADGRG6,
SUSD1, H2AC6, R3HDM1, LRRFIP2, PSMB3, CEACAM6, AMFR, BTBD7, PALS1, SIRT2, GPX2, TBCK, IGBP1, FAM117B, RBFOX3, SSH1, ETFA, SH2D4A, TGFBR2, SGPL1, RC3H1, VIRMA, FBXL20, PIAS1, DOCK5,
P4HA1, PIGU, POU2F1, PCSK6, NCEH1, CDK5RAP1, RAI1, ANXA4, ITGA3, ELF3, MAP2K4, SMAD2, NUP160, PAFAH1B1, LGALS3BP, ATXN2, ADAM10, SNTB2, CRADD, CUL4A, THSD4, TADA2A, AUTS2, SRSF4, EVA1C,
HDAC7, EPS8, CYP24A1, COG7, MLPH, DENND1A, GTF2I, CCT5, GLYR1, PAPPA, FGG, GCLM, KIF14, LITAF, DPP8, ZFAND3, ASTN2, HSPA9, COPB2, KDM2A, ARID4B, OSBPL9, CP, UBR1, PLPP3,
PDE6D, EDEM3, TM4SF1, RBM23, TPM4, GLIS3, BRD10, MAP7, SETBP1, MRPS35, PPP2R2A, LANCL1, ARHGAP26, METTL16, RICTOR, BNIP2, OPHN1, PPP6R3, RNASE3, AKT3, HDAC8, RETREG3, TNS3, PTGR1, PDE1C

Gene set: A549 CEDIRANIB 10NM 24H
